Gene set: 4-Methylpyrazole-155 mg/kg in Saline-Rat-Kidney-3d
Species: Rattus norvegicus
Database: Enrichr library DrugMatrix
Set type: genes differentially expressed in rat or human cells and tissues after a compound
Resource: https://ntp.niehs.nih.gov/drugmatrix/

Up-regulated or higher (263):
Abcb10, Abcc1, Abcc4, Abi1, Abtb2, Acsl1, Adamts1, Adap2, Add3, Adipor2, Adora3, Agtrap, Ahdc1, Ak3, Akap4, Alcam, Alpk3, Anp32a, Arhgef12, Asic3, Asxl1, Atp2b1, Atp6v1a, Avpr2, Baat,
Bach1, Banf1, Bcr, Bmpr1a, Bmpr2, Brd2, Camk2g, Camk2n1, Capn15, Casr, Cavin1, Ccdc86, Ccng1, Ccnt2, Cd47, Cdc42, Cdc50a, Cdk19, Cdkn1c, Chd4, Chst10, Cideb, Cisd2, Clcn1, Clic2,
Clp1, Comt, Copz1, Cpd, Cpne3, Creg1, Csad, Csde1, Ctsl, Cul3, Cxxc5, Cyp26b1, Cyp4a8, Dao, Dapk1, Dcn, Ddc, Ddx24, Ddx6, Desi2, Dgkg, Dusp2, Dyrk2, Ednrb, Eif3a,
Eps8, Espn, Faap24, Fndc3b, Foxa3, Fth1, G0s2, Galm, Galnt2, Gapvd1, Gda, Gdf15, Ghdc, Gldc, Glod5, Glul, Gpatch8, Gpr21, Hand1, Hao2, Hectd1, Hip1, Hipk2, Hmga2, Homer2,
Hrg, Hspa5, Igfbp3, Il6st, Inhbe, Ints13, Ipmk, Irf2bpl, Isg20l1, Jmjd1c, Kcna2, Kdm5b, Klf4, Klf6, Klf7, Klf9, Klhl42, Kmt2e, Kmt5a, Lamp2, Lman1, LOC682217, Lrp6, Maf, Mag,
Magt1, Map3k12, Mau2, Mdc1, Med1, Mef2a, Mgat3, Mgll, Mmp2, Mpp1, Mrpl18, Mrpl43, Mrpl45, Mrps5, Msi2, Msl2, Mtarc2, Mtdh, Mtmr9, Mxd4, Myo9b, Nf1, Nfib, Nlgn2, Nptxr,
Nr2f2, Nsmaf, Nt5e, Nup214, Oxr1, P4ha1, Pabir1, Paics, Palm2akap2, Pals1, Papola, Papolb, Papss1, Pck1, Pcmtd2, Pdia3, Pdlim5, Pdp2, Pdpk1, Pecr, Pgap2, Pgap6, Pkd2, Plaa, Pld2,
Plpp3, Pnrc1, Popdc2, Ppp3ca, Ppp4r3a, Prelid1, Prkaa2, Prlr, Prodh2, Ptprj, Pts, Pum1, Pxmp4, Qki, Rab8b, Rabl6, Rai14, Ranbp1, Rassf5, Rbm25l1, Rbms3, Rcor1, Rfc5, Rnls, Rpp14,
Rpp25l, Rps19, Sars1, Sc5d, Scn4a, Secisbp2l, Serpini2, Sert1, Sertad2, Sfxn5, Slc17a5, Slc25a30, Slc25a52, Slc4a1, Slc4a4, Slc7a9, Smndc1, Spon1, Spp2, Sppl2a, Srrm2, Stat3, Stt3b, Sult2a2, Dst, Syt17,
Tacr1, Tcf4, Tmed7, Tnf, Tnrc6b, Tob2, Tor1aip1, Tpp1, Trappc5, Trib1, Trio, Trrap, Tsc22d2, Tsc22d4, Tsn, Tspyl4, Txnip, Ube2b, Ube2g1, Usp2, Uty, Vapb, Vdr, Vps51, Wbp1l,
Wdfy1, Wdr37, Ybx1, Yme1l1, Zbtb7a, Zcchc7, Zdhhc20, Zdhhc3, Zfp354a, Zfp36l1, Zfp462, Znrf1

Down-regulated or lower (337):
Aadat, Abhd14b, Abhd17c, Acaa2, Acadm, Acox1, Acp5, Acss2, Acy1, Adss2, Agrn, Agxt2, Ahcy, Akr1a1, Akr7a3, Aldh6a1, Ankrd13c, Anp32e, Anpep, Anxa1, Anxa5, Ap2m1, Apoo, Araf, Arl2bp,
Arl8b, Aspa, Atp1b1, Atp5f1a, Atp5f1c, Atp5f1d, Atp5mc1, Atp5mc2, Atp5mc3, Atp5mf, Atp5po, Atp6ap2, Atp6v0e2, Bckdk, Bkgd, Bri3, Btf3, C13h1orf115, C18h18orf32, C1qbp, Calb1, Calm3, Cd63, Cd74, Cdh1,
Cdipt, Cela1, Chchd3, Chmp5, Chpt1, Cib1, Cisd1, Cisd3, Clta, Cltc, Cltrn, Cmbl, Cmpk1, Cmtr1, Cndp1, Coa5, Col6a3, Copb2, Coprs, Cops9, Cox19, Cox5a, Cox7a2l, Cox7b, Crtap,
Cryab, Crym, Cryz, Csrp1, Cstb, Ctbp1, Cth, Ctsh, Cuta, Cux1-ps1, Cxcl12, Cyb5a, Cycs, Decr1, Defb1, Degs1, Dio1, Dnaja2, Dpp4, Dpp7, Dstn, Dusp3, Eci3, Eef1b2, Egf,
Eif3h, Eif4a1, Eif4g2, Eif5, Epcam, Esd, Ethe1, Etnk1, Ezr, Fbp1, Fbxo9, Fh, Fmo1, Fmo3, Fuom, Fxyd2, Gabarap, Gal, Galnt11, Gamt, Gars1, Gatm, Gclc, Gclm, Gdi2,
Ggh, Gnb1, Gpx3, Grhpr, Gsta2, Gsta3, Gstp1, Gstt3, Guk1, Haao, Hadh, Hbs1l, Higd2a, Hmgn1, Hmgn3, Hnmt, Hnrnpm, Hsbp1, Hsd11b2, Hspa8, Iah1, Immt, Inmt, Ip6k1, Itpa,
Ivns1abp, Kdelr1, Kgd4, Khk, Kiaa1191, Klk1b3, Pnp, Kmt2b, Krt7, Lactb2, Lamp1, Lamtor1, Ldha, Ldhal1, Ldhb, LOC100910973, LOC103690178, LOC302085, LOC690109, Lrp2, Ltbp4, Luc7l2, Lyz2, Maf1, Marchf6,
Mat2b, Mcee, Mdh1, Mdh2, Mgat4b, Micos10, Mif, Mpc1, Mpst, Mrfap1, Mrpl41, Mrps23, Mrps33, Mrps35, Msrb1, Mtmr6, Myh9, Nap1l4, Ndfip1, Ndufa10l1, Ndufa3, Ndufa5, Ndufb10, Ndufb5, Ndufb8,
Ndufs7, Nherf1, Nme2, Nnt, Npc2, Nr0b2, Nrep, Nudt4, Odc1, Osgin1, Ostf1, Oxa1l, Pacc1, Pah, Pbld1, Pcbp1, Pgam1, Pgk1, Pkig, Plac8, Plau, Plbd2, Plpbp, Plpp2, Ppp1cb,
Ppp2cb, Prdx1, Psat1, Psmb3, Psmb7, Psmc4, Psmd2, Psme1, PTHR1, Pttg1ip, Pxmp2, Pyroxd2, Rab11a, Rab29, Rack1, Rbis, Rbm39, Rbp1, Ren, RGD1561181, RGD1564906, Rida, Rnasek, Rnf5, Rnps1,
Rpl10, Rpl23, Rpl29, Rpl32, Rpl39, Rpl6, Rps10, Rps11, Rps15, Rps17, Rps20, Rps3a, Rps6, Rps8, Rpsa, RT1-Da, Rtcb, Rtl8a, S100a1, S100a4, Samm50, Scoc, Sdcbp, Sdhb, Selenbp1,
Selenof, Selenop, Septin4, Serf2, Serp1, Sgta, Skap2, Slc19a1, Slc22a18, Slc22a2, Slc25a3, Slc3a1, Slc6a8, Slco1a1, Smim7, Smpd1, Snx3, Snx6, Sod1, Sostdc1, Sparc, Spcs3, Spp1, Sptbn1, Srsf5,
Sub1, Sumo3, Tagln2, Taldo1, Tbca, Tff3, Tgoln2, Thnsl2, Tmem134, Tmem50a, Tnfsf12, Tns1, Tomm22, Tpcn1, Tpt1, Trappc1, Tspan3, Tst, Txndc15, Uba2, Ubl3, Ugdh, UGT1A6, Umod, Uqcrc2,
Uqcrh, Urod, Use1, Vdac2, Vdac3, Vegfa, Vps29, Wdr1, Wfdc2, Yipf1, Zfand6, Zfp638
